Organism: Homo sapiens
Source: Enrichr library LINCS L1000 Chem Pert
Set type: genes differentially expressed after treatment with a drug or compound
Resource: https://clue.io/

Up-regulated or higher (56):
- CCHCR1 (coiled-coil alpha-helical rod protein 1)
- DNAJC9 (DnaJ heat shock protein family (Hsp40) member C9)
- ABCF2 (ATP binding cassette subfamily F member 2)
- MAIP1 (matrix AAA peptidase interacting protein 1)
- SLC27A3 (solute carrier family 27 member 3)
- DCAF10 (DDB1 and CUL4 associated factor 10)
- ANP32A (acidic nuclear phosphoprotein 32 family member A)
- SLC5A6 (solute carrier family 5 member 6)
- CEP76 (centrosomal protein 76)
- ADH5 (alcohol dehydrogenase 5 (class III), chi polypeptide)
- IRF4 (interferon regulatory factor 4)
- ASAP2 (ArfGAP with SH3 domain, ankyrin repeat and PH domain 2)
- IGFBP1 (insulin like growth factor binding protein 1)
- COL8A2 (collagen type VIII alpha 2 chain)
- CTBP2 (C-terminal binding protein 2)
- LGALS4 (galectin 4)
- SNCA (synuclein alpha)
- CBLL1 (Cbl proto-oncogene like 1)
- FUT1 (fucosyltransferase 1 (H blood group))
- ASRGL1 (asparaginase and isoaspartyl peptidase 1)
- ERLIN1 (ER lipid raft associated 1)
- CEP72 (centrosomal protein 72)
- RRP8 (ribosomal RNA processing 8)
- DRD2 (dopamine receptor D2)
- IDH2 (isocitrate dehydrogenase (NADP(+)) 2)
- CDHR1 (cadherin related family member 1)
- JUN (Jun proto-oncogene, AP-1 transcription factor subunit)
- ATF1 (activating transcription factor 1)
- CCDC85B (coiled-coil domain containing 85B)
- CDH3 (cadherin 3)
- IKZF1 (IKAROS family zinc finger 1)
- ADCY2 (adenylate cyclase 2)
- C2CD5 (C2 calcium dependent domain containing 5)
- CDC14A (cell division cycle 14A)
- BTF3P11 (basic transcription factor 3 pseudogene 11)
- CCL25 (C-C motif chemokine ligand 25)
- CDKN2A (cyclin dependent kinase inhibitor 2A)
- DYNC2LI1 (dynein cytoplasmic 2 light intermediate chain 1)
- RBM15B (RNA binding motif protein 15B)
- ARL6IP1 (ARL6 interacting reticulophagy regulator 1)
- CCKAR (cholecystokinin A receptor)
- EPOR (erythropoietin receptor)
- TIPARP (TCDD inducible poly(ADP-ribose) polymerase)
- CPED1 (cadherin like and PC-esterase domain containing 1)
- ADCK2 (aarF domain containing kinase 2)
- CYP2W1 (cytochrome P450 family 2 subfamily W member 1)
- HSD17B11 (hydroxysteroid 17-beta dehydrogenase 11)
- GYS1 (glycogen synthase 1)
- MPC1 (mitochondrial pyruvate carrier 1)
- IL22RA1 (interleukin 22 receptor subunit alpha 1)
- ISG20L2 (interferon stimulated exonuclease gene 20 like 2)
- HNRNPH3 (heterogeneous nuclear ribonucleoprotein H3)
- COPS2 (COP9 signalosome subunit 2)
- MIA2 (MIA SH3 domain ER export factor 2)
- PTGDR (prostaglandin D2 receptor)
- LMF2 (lipase maturation factor 2)

Down-regulated or lower (16):
AOX1, CDC16, CLCNKB, CYLD, DHRS12, DPF2, DUSP7, EED, FAM234B, GDPD5, GUF1, ITIH4, MACF1, NPBWR2, PMP22, RARB

Set: CPC011 PC3 24H-clotrimazole-10.0
